Organism: Homo sapiens
Source: Enrichr library LINCS L1000 Chem Pert
Set type: genes differentially expressed after treatment with a drug or compound
Resource: https://clue.io/

Up-regulated or higher (65):
AAMDC ADCY2 ADH5 ALDH1L1 AMACR ANP32A APBB2 APEH APOE ARL2BP ASB4 ASCC3 ASRGL1 ATXN1 BEX4 C2CD5 CBLL1 CBX4 CCL25 CDH3 CDHR1 CEP76 COL8A2 CPD CROCC
CRTC1 DAPK1 DCAF10 DEFB1 DNAH9 DRD2 DYNC2LI1 ECPAS EDA ELK1 EPHB2 ERLIN1 FAM149B1 FGA FOXRED2 GABRA6 GALR2 GREM2 GRID2 HSD17B11 IPO13 JUN LMO4 MAIP1 MNAT1
MSX1 MVB12B NPAS2 NUBP2 PRY SLC27A3 SNCA SOX11 TAF6 TBC1D31 TLE6 TNFAIP8 UBE2C UBQLN2 UNC93B1

Down-regulated or lower (84):
ACAA2 ACSL5 ACTR5 ADAM17 ADAMTS2 AKR1C3 ALDOA ALOX12 ALOX12B AMH ANKRA2 ANKRD12 APC APC2 ARL1 ATG4B ATP6V1D AURKA BCL6 C6orf47 CACYBP CCT8L2 CD81 CD84 CD8B
CDC25C CDK2 CLEC1B CLN3 CNOT4 COPZ1 COX5B COX6A1 CR2 CRK CTDP1 CYP2C9 DCAF11 DDX19A DEGS1 DNAJC9 DNPH1 DPY19L2P2 DSG2 DTNB EED ERG FOLH1 FXYD5 GAPDH
GFI1B GHR GPAA1 GPX7 GRN GUCY1A2 H2AC4 H2AC6 HADHA HAUS7 HEBP1 HLA-DRB6 HLF HLTF HSPH1 IGHM KCNQ1 KIF14 KIFBP KNOP1 LINC00574 MELK NR2E3 PTPRC PVR
RETREG2 RFX5 RNMT RPL39L SGF29 SLC37A4 STAT5B TNFRSF25 UBE2J1

Set: CPD002 PC3 24H-meclocycline sulfosalicylate-10.0
